BRD-K69888333_-666_MCF7_24.0_h_10.0_um
Homo sapiens, Harmonizome dataset LINCS L1000 CMAP Signatures of Differentially Expressed Genes for Small Molecules

Set type: small molecule perturbation
Association: gene-small molecule associations by differential expression of gene following small molecule perturbation
Measurement: gene expression by L1000 assay

Increased expression (71):
AAMDC, ADIRF, AKAP12, ALDOC, CAMK2N1, CCN2, CFD, CHI3L1, COL6A1, COL6A2, CPM, CPT1A, DDIT4, DEPP1, DHRS2, DPYSL3, DRAM1, ENG, F13A1, FN1, FXYD6, GATM, GBP2, GLRX, HEPH,
HOMER3, HSD11B1, IER3, IFITM1, IL32, KRT23, LGALS3, LGALS4, MAN1A1, MLLT11, MMD, MT1X, MXRA5, NBL1, NDRG1, NOTCH3, PAM, PCK1, PLA2G2A, PLAU, PLIN2, PLPP1, RARRES1, RBP1, RGS16,
RNF128, S100A8, S100P, SAT1, SCD, SCPEP1, SERPING1, SFRP4, SLC2A5, SLC46A3, SNAI2, SOD2, SOX9, STEAP1, THBS2, THBS4, TMSB15A, TRIM2, TSPAN8, UBE2L6, XIST

Decreased expression (28):
- 1060P11.3
- ADI1 (acireductone dioxygenase 1)
- ATF5 (activating transcription factor 5)
- BAG1 (BAG cochaperone 1)
- BIRC5 (baculoviral IAP repeat containing 5)
- CCNA2 (cyclin A2)
- CDC25A (cell division cycle 25A)
- CLU (clusterin)
- DBF4 (DBF4-CDC7 kinase regulatory subunit)
- DCPH1 (damage control phosphatase 1)
- DDX3Y (DEAD-box helicase 3 Y-linked)
- ECHS1 (enoyl-CoA hydratase, short chain 1)
- EIF1AY (eukaryotic translation initiation factor 1A Y-linked)
- ERBB2 (erb-b2 receptor tyrosine kinase 2)
- HMG20B (high mobility group 20B)
- ICAM3 (intercellular adhesion molecule 3)
- IL1RN (interleukin 1 receptor antagonist)
- KDM5D (lysine demethylase 5D)
- LIG1 (DNA ligase 1)
- MRPL19 (mitochondrial ribosomal protein L19)
- MYCBP (MYC binding protein)
- PNN (pinin, desmosome associated protein)
- RPS4Y1 (ribosomal protein S4 Y-linked 1)
- SERBP1 (SERPINE1 mRNA binding protein 1)
- SLC7A11 (solute carrier family 7 member 11)
- TACSTD2 (tumor associated calcium signal transducer 2)
- TLE1 (TLE family member 1, transcriptional corepressor)
- TNC (tenascin C)
